# GSE239844 11 V 9 CRIZOTINIB HUMAN

Organism: Homo sapiens
Source: Enrichr library RummaGEO DrugPerturbations 2025
Set type: genes differentially expressed after treatment with a drug or compound
Resource: https://rummageo.com/

Up-regulated or higher (986):
PGGHG, TBL1Y, JCAD, MAN1A1, MAT1A, GSTZ1, SLC1A1, FAM184A, EPHB3, KALRN, RNPEPL1, MARCHF9, TM7SF2, LTBR, PTAFR, RICTOR, HERC6, LYNX1, SPAM1, FAM117B, VAMP8, ADAP1, VEGFB, CDKL5, FBP1,
AGPAT3, FOLR2, HOMEZ, APBA1, PRKCH, ATP11A, ASAH1, HLCS, WIPI2, TC2N, PIP4K2C, GALNT1, SNX10, PPP2R5C, AZGP1, KITLG, PRPF38B, SLC30A9, ARMC7, WDTC1, OXA1L, RUNX1, DNAJC21, PIGN, COL1A1,
AHCYL2, TKFC, NEO1, LGALS3, TBKBP1, ST8SIA4, ARHGEF10L, NATD1, EHF, CPEB1, ZNF385A, SURF1, CTSH, PAQR3, CCDC185, ABCC6, HIF1A, CARMIL3, FAM20A, SNX13, POU2F3, IGBP1, ATP5F1A, HPGD, PRG2,
MRTFB, LRATD2, GPX4, SPTSSA, EVPL, MALL, TMSB15B, HAUS4, ZSWIM5, CAPN9, SOD3, ARHGAP20, EAPP, MAP4K2, SMARCD3, CPNE4, PTPN3, TMEM59, NAMPT, GDF15, EPCAM, AMIGO2, IL36RN, ARHGAP44, RPS6KA2,
DGCR6L, TDRD10, SH3BGRL2, CYFIP2, SPRING1, BCL11B, PCDHGB5, FGD3, CPLX1, DIPK1B, SELL, PDE7A, CLEC11A, TMEM45B, SLC35D2, ZCCHC2, SAV1, CCND2, CYB5A, SPPL3, GRAMD1C, MBOAT2, KIF13B, ZNF680, H2AC6,
NELL2, GSTM1, CORO1B, ZNF385B, TMEM41B, CHADL, STEAP4, STON2, FN1, REEP6, PGAP6, SERPINA1, SLC22A31, BTC, KDM5D, C1orf210, VWA7, STXBP2, SLC39A8, ASPHD1, DDX3Y, TMEM248, GLCCI1, COX18, SCAMP4,
GKN1, GLB1L2, CPM, ALDH5A1, KIAA0513, ZC3H6, CLPTM1L, GPD1L, AACS, CNDP2, LPCAT3, GGTLC1, ERV3-1, ACAA2, FRAT1, EVX1, ABCC3, SMCO4, BHLHE41, GALNT12, HLF, GSPT2, RND2, TSHZ1, MYH10,
ZBTB39, CHURC1, TSPAN6, PLXNB1, RPL37, ANKRD65, DSPP, SLC6A8, APCDD1, KIAA0319L, ERBB3, THNSL2, SLC4A4, CNNM4, TMC5, FKBP3, PPP1R9A, GPR12, DMTN, TFCP2L1, FCGRT, ZNF853, IFNGR2, SNTB1, LAPTM4B,
AMN, THTPA, CAPN1, VWA1, SLC38A10, LDHB, CLTRN, PTPN13, TMEM255A, FSTL4, ARK2N, ASRGL1, SPINT1, PLEKHB1, SLC40A1, RDH10, TTC22, C6orf120, CCDC24, DHX40, CDPF1, SREBF1, IGSF9B, AVPR1B, TMEM150A,
STARD10, SMPD1, MGST1, ST6GAL1, PDK3, TEP1, TP53I11, CMBL, PRR5, CPEB4, TRIM22, DGLUCY, STIM1, ATP8B2, HOOK1, HS1BP3, CELSR2, SOX4, SHH, CHMP4B, SPTB, SLC5A7, HDAC9, EPDR1, TSPAN31,
TMC6, NOMO3, ARPC1B, SCNN1A, EFR3B, EPHX3, CR2, IGFBPL1, PNMA3, SACK1H, TOGARAM1, TMEM139, ADGRF5, CASTOR2, SLFN13, PODXL2, TP53, PPFIBP2, CREBL2, SEMA4A, ICAM5, FAHD2B, BTBD7, PCDHA4, MUC3B,
PTGR3, SLC37A1, SEZ6L2, JPH1, SDR16C5, TSPAN13, CTNNBIP1, MDM2, RTN4RL2, SLC16A4, CHURC1-FNTB, USP44, DTX4, EBF4, LYST, TMEM176B, SRI, DENND2D, LMAN1, DERA, RAPGEFL1, ALKAL1, LRP10, TSPAN12, KDM5A,
SLC44A4, AKAP5, LNX1, PLXNA2, DSG2, ZSCAN5B, LPCAT1, NIPSNAP2, DNPEP, FOXA1, FAM177A1, PSD4, SLC34A2, FAM120AOS, FAM13A, CCNG2, PDGFD, SKAP2, OLFM1, PROM2, PGBDF, DHRS7, CD22, NPTN, LMTK2,
ACSL5, ABR, RHOBTB2, ZNF219, PTK6, KREMEN1, NYNRIN, OCLN, PPP1R14C, XK, MTMR12, IGSF3, ANKRD34B, CD47, C1RL, SLC2A10, SFTPB, PHLPP1, SPDEF, PDCD6, SLC66A2, RPL17-C18orf32, TMEM125, GNA14, GATAD1,
MAP7, CLDN4, MUC20, CD151, GAREM1, SPATA20, RHOU, RIC3, DOCK9, RAP1GAP, GALNT6, FXYD3, ZFAND5, EVPLL, LIPH, MAX, LTBP3, KDM5B, WFDC2, RAI14, SERINC5, GPX7, LGMN, TMC4, DLX3,
FUCA1, TDRP, PIAS2, RPS4Y1, ELOVL7, HOMER2, MPC1, PRUNE2, SEC23A, C18orf32, SEPHS2, SIM2, SMTNL2, TNNI1, ALDH2, CYP7B1, GJB1, SEPTIN3, MARVELD2, KDM6B, MUC1, USP25, STYX, TMEM80, NACC2,
PCP4L1, BBC3, RAB38, GMPR2, NCOA2, HPN, PRR15L, ZNF727, NFATC4, BAIAP2L1, ARHGEF35, RAB25, FUT8, UTY, TINF2, SVIL, SLC25A23, PKP3, LRP6, MTCL3, CDKN2B, AP1M2, KCNQ3, EXOC3, GRHL1,
EPB41L5, SOS2, DNMT3A, PIP5K1C, LRRC61, UCHL1, MRPS30, MDK, AMACR, SERPINF2, F11R, MMP15, ANOS1, MYH14, SLC35A3, OLIG1, CYTH3, MROH1, TMX1, RNF128, AP2A2, PPP1R12B, ZDHHC21, ADGRD1, LONP1,
ATOSA, ZBTB42, RPL36AL, SPRR2D, CHEK2, PPM1A, LHFPL2, GAA, ANKRD13A, JUP, LDAF1, ERBB2, HAS3, DEPTOR, RALGPS1, IFNLR1, SUB1, TRIB1, ZFY, KCTD15, HIP1R, ARRB1, SLC4A2, HMGCS1, CD9,
B4GALNT3, DSCAML1, EIF4G2, PPP1R13B, GRHL2, PCOLCE, ULK3, RPRD1A, ITGAL, SLC60A1, SESN3, SCGB3A2, CMTM4, CRB3, SPRED1, TRIM51, ZNF641, ABHD11, PON3, ZNF618, SGPP1, TOLLIP, ZNF117, CDHR1, LZTS3,
RETREG1, RNF141, TMBIM6, VPS37D, RPS6KA3, PRR36, KLHDC2, DDB2, TOX4, EDNRA, RAP2B, NIPBL, DOCK3, SLC29A4, RAB27B, LRCH2, CXCL17, KHNYN, GALNT10, DENND11, MAPK13, GPC3, ARHGEF3, CISH, SEL1L3,
MPZL2, PTCHD4, KRTCAP3, PRKCD, PDE9A, TFAP2C, GOLGA8B, ABCA7, POF1B, B3GNT7, C1GALT1, F2RL1, SLC16A5, IVL, CFAP46, NRIP3, ADSS1, CA13, STRN3, CFLAR, TMPRSS11E, SMOX, SACK1A, P4HA2, AVL9,
TAPT1, FAM234B, ZNF622, S1PR2, ZNF532, CELSR1, TNIK, RHOB, SCARB2, WDR91, BAZ2B, PNMA8A, PLPPR1, SLC15A2, TDRD9, SLC9A3, MYO5B, INKA2, SCNN1B, ARHGAP42, SYK, CALD1, DNAH2, ACSL1, CAPN8,
CLDN7, CST2, CCZ1B, ITGA9, ZNF431, IER3IP1, CEBPD, RAB6B, CD46, RBPMS, FREM1, ARF6, NINJ1, EIF1AY, HS3ST3A1, DGKQ, EDA2R, DCAF12, DBNDD1, CCDC71L, ANXA4, MYO10, RPS29, AGR3, SPATA18,
DSC3, AK1, SRD5A3, RRAD, MKNK2, RAPGEF5, NOTCH3, HHIPL2, MYO1G, EPHX1, IRF2BPL, PON2, ZDHHC11, CEACAM1, SYTL2, ARHGAP8, PLCXD1, FAXDC2, PLLP, ORMDL3, FBXO34, SCD5, ARF3, RAB11FIP4, RAI2,
H2BC5, GSR, NUBPL, ARHGAP9, MFSD2A, TSPAN15, RIPK3, CCDC33, CD37, ERLEC1, GSTP1, CFTR, PIK3C3, SLC9D1, ANKRD9, FUT3, TSPAN3, FAM110C, GTF2I, EPS8L2, INPP5D, CAMK2N2, ZNF467, GLS2, TP53I3,
B3GNT6, NAPSA, KCNK5, AKT1, RBM47, KLHDC7A, LMBRD2, MAPK1IP1L, ACSS2, BAHCC1, CDH19, KCNC3, CLDN10, LRRC4B, CDIP1, PHLDA3, SACK1B, GDE1, LRCH4, PERP, EXPH5, HACD4, SOWAHB, BNIP3L, CLCN7,
KCNN2, SYTL1, GLOD5, SORL1, MARCHF6, PACS2, POU2AF3, LPIN2, CUEDC1, ATP2A2, KCTD12, ST3GAL5, CHST9, DLL4, SLC12A7, TXNDC17, TEAD2, NLGN4Y, GPR160, DNAJB2, YPEL3, DAAM2, PRSS8, DNAJC22, FOXQ1,
PER3, SLC46A1, TRIM24, GIPC1, ZNF606, NRIP1, EGF, MARCKSL1, IL37, DYNLL2, TP63, MLF2, ATAD3C, AGRN, LAMA4, TMEM156, AHR, CEACAM6, APLP1, MAB21L4, ERO1A, SPNS2, ICE1, DMKN, HNRNPC,
ERICH2, IQSEC2, TP53INP1, SRP54, MFSD6, HIBADH, ACSF2, EVL, NLRP6, SMAD4, TMEM150C, LGR4, DPP4, CLSTN3, FOXA2, SDHA, IRF6, CHST6, LRG1, ABCA12, VSTM2L, SRC, NAB2, PSTPIP2, EXOC5,
WDR7, TACSTD2, FIGNL2, INSR, CNKSR1, AP4S1, GOLPH3, IDS, PRKCZ, MAP3K9, CARD11, GASK1B, PDXK, DPY19L1, ICAM1, ACAD8, CHDH, POC1B-GALNT4, ELMO3, SHE, OSMR, DHCR7, ADGRF1, PAIP1, LRRC3,
SLC45A4, CTSC, DNAJC5G, DOCK8, TMEM184A, SLFNL1, FZD1, SEMA4G, LMO7, SMIM14, TAF10, FAM3C, SFTPD, ESRRA, SCNN1G, RASEF, VKORC1L1, NSUN7, ALOX15, FBXO4, MPP3, CEACAM5, VWA2, MAOA, NDNF,
ATP13A4, MARCHF2, FBXO33, TOM1L1, MYO3A, ST3GAL1, ATP9A, SCAMP2, GGT6, SYT9, ENDOD1, PARM1, NNT, IL20RB, SULT1A2, EPHB4, STOM, SMIM19, PTGFRN, CACNG4, DSEL, EPPK1, SNX25, RAB15, MAL2,
CD81, NIPAL3, CLIC2, CDC50B, XKRX, CYP2A6, IFT57, SELENON, NFATC1, LRP3, VGLL1, BICDL2, TNFRSF21, ZDHHC4, NINJ2, MSI2, LRATD1, TTC5, CSTB, POLI, FZD5, ACE, PRRT1B, DOCK6, YBX2,
TMPRSS4, CD55, VPS4B, RNASE12, CHI3L2, FNIP2, HOPX, NECTIN1, WNK1, GLUL, SYT17, ATP9B, SLC27A2, TRO, PGAP3, ZFYVE21, SNX30, EPS8, INAVA, RSBN1L, LRP5, C1orf116, C9orf152, ERAP2, KASH5,
MYO5C, TM7SF3, KCNJ15, TPGS2, BRME1, SBK1, HSD17B6, CTDP1, FA2H, ZNF813, ALPK3, SORBS1, ACVR1B, ADGRG2, SORCS2, GOLM1, MVP, NPNT, DENND4C, DNAAF2, CCDC187, ABO, MARVELD3, YPEL2, ATG14,
FAM3B, TNFRSF10C, ADCY1, GGT7, WBP1, TACR1, CCDC127, ANKIB1, HABP2, RPH3AL, EFS, PRKAA1, CXCL16, ESRP1, MPP7, LRRN4, ZNF24, CAMK1D, TLCD1, RRM2B, S100A14, CLDN3, HIP1, STAT6, RBBP8NL,
LY6D, CAPN13, HDHD2, ARHGEF5, MCCC1, HOOK2, CCPG1, GPRC5C, GRB7, H1-0, DDR1, FAM174B, MIF4GD, STK11, ASCL5, CLEC7A, ZFP41, PPP2R5E, EPHA10, CEP170B, FHIP2B, SPTBN2, EGFR, MMP24, MBIP,
ANKH, HTR3A, SC5D, SSH3, SCGB3A1, CIMAP3, CAMSAP3, WDR70, LONRF1, ACP5, PLAAT4, SLC29A2, HSD3B7, SDC1, MEST, CLDN12, MPPE1, DBNL, UBE2H, TNFSF13, BBLN, PEG10, MYO1D, PNKD, PLEKHG6,
VDAC2, HACD3, ACSM1, MANSC1, GLYAT, CASD1, TLCD2, ZMAT3, HID1, CORO2A, FZD9

Down-regulated or lower (1825):
FARSB, MRFAP1, EPRS1, KLF7, KLF4, IER5L, PCDHA12, HLA-B, TAF3, ADGRE1, CHRFAM7A, TUBB4B, RANBP10, RNF182, DEPDC1, CARM1, IMPDH2, G3BP1, RIOX2, TGFB1I1, SLC44A2, SPARC, EIF3L, RSAD2, CPNE1,
NACA, ITGB1, ARHGAP18, TIPE1, PPOX, ITGA6, B3GLCT, UAP1, SPECC1, KHDC4, EEIG2, PPT2, SH3BP5, KNSTRN, CFH, MFSD12, PWP1, TNFAIP8L2-SCNM1, CDT1, ZNF263, FIRRM, HP1BP3, COMMD3-BMI1, FJX1, LOXL2,
METTL5, ZNF22, CRY1, COL12A1, ATP10D, UQCRH, TNFAIP2, PSMB8, AKIRIN2, RCSD1, LARP1, CD38, GRID1, DISC1, VKORC1, PFKM, PTN, ZNF501, NDUFC2, DENND1A, ZEB1, DHX16, SCARA3, SET, MAP3K7,
SSR1, RANBP1, CAMK4, ENTREP3, SNRNP200, NME7, EXOSC7, SIX2, RIN1, ADAMTS16, ZBED11, RAB11FIP5, RIC8B, CCT7, DIAPH2, NFIB, ZNF880, ADM2, CENPN, FANCB, SEC22C, GPR107, BCAR1, NUP37, RAB3GAP2,
ERVMER34-1, TNNC1, SLC25A27, ANKRD2, ACBD6, AGPAT4, ARHGAP22, EFEMP1, KNL1, TMEM109, ASB1, FAM171A1, EXOSC5, ATAD3A, SFXN1, SIX1, NOC3L, ABLIM3, BUB1B, EEF1E1, DOCK10, NBPF19, MIIP, MSL3B, UTP6,
RAI1, KARS1, KPNA2, NRM, MAD2L1, PRC1, RANGAP1, ANTXR1, MGA, FRMD6, KPNB1, DBH, GPAT3, ATAD5, YBX1, CCN2, ITGB3BP, MAP3K14, ADGRE5, SRGAP2C, TUBB6, TXLNG, PMEPA1, OSR2, DUSP12,
RPL18A, DXO, ZC3H7B, CDCA7, ANAPC1, PRR11, IQGAP3, REXO2, RPL32, MTX3, STK4, SUPV3L1, IPMK, FARS2, DHFR, LASP1, SLC6A15, TIMP2, F2R, DDX39B, TBX3, ATP6V0A4, SLC38A3, THOC3, AHCTF1,
CAMLG, SLC39A7, SMARCD1, SLC7A2, PRPF38B, CPA4, AVEN, SPOUT1, CCNB2, SH2B3, HECW1, SSB, LMNB1, WASF1, APOL2, WASF2, TOR1B, SERPINB6, ZC3H11A, TUFT1, COMMD3, MSL3, EPSTI1, DIMT1, TCOF1,
EMC1, GINS3, CHAF1A, AFF3, ANXA8L1, OASL, PAXX, LAMA4, RPL10A, KLHDC3, ZC3H12B, SYDE1, SMG9, EPB41L2, EFHD2, FLRT2, CMKLR2, NUTF2, MYPN, NUF2, NOL11, PPP2R5D, SOWAHC, PSMB4, NDC80,
PXMP2, PTPRD, NR2C2AP, PDE10A, MTCL1, TDP2, HMGN4, RBM22, ATG7, CCT4, NRBP1, APOL1, RPL7A, PXDN, MCAM, LHFPL6, MAML1, RAB31, TSLIG3A, LRRC59, GFOD2, CEP78, AIFM2, ARSJ, AP3S1,
OAS2, EVA1A, SEC14L1, UTP4, ANKRD13B, L1CAM, PSMG1, FMNL1, RPS10, SPTBN1, NUP188, TMEM67, CPVL, RPLP0, NLE1, P3H3, NBPF10, TRA2B, COQ3, GAS6, SH3BP5L, LANCL1, SUPT5H, ACTR1A, CEP43,
DTL, ODF2, NRDC, CENPT, IARS1, DOCK1, RASA3, TTC27, CEP89, SERPINB9, KIFC1, AGTPBP1, S100P, MAPKAPK2, TPRA1, TNPO1, NIPSNAP3A, PSTPIP1, JOSD1, MDN1, EBF1, STMN1, WDCP, MAP3K3, CDC25A,
TMEM14C, WDR62, EXT1, NIFK, CDC23, INTS7, PDHA1, PGRMC2, FLNA, SEH1L, ADAM23, RPL11, CLK4, CCL5, RSU1, CHSY1, FKBP15, RPL35A, ZNF83, PRPF4, PSMG4, RASAL2, NOP14, RIOK2, CHEK1,
PLCB3, COX20, RPS15, KRI1, RIGI, ROBO3, POGLUT1, DHX38, NANS, CENPM, RPL19, EIF3M, GEMIN5, TACC3, HLA-C, PNPLA3, CAP1, TIMM44, EIF6, RORA, LIMA1, BLK, SEMA6B, FXYD5, ITGA11,
IGFN1, CCT3, TOMM34, PDSS1, BACE2, CUTC, KIF11, TM4SF1, TRAP1, RBFOX2, TFAP2A, GRK6, DNPEP, UCK2, POLE3, MTHFD2, STYXL2, ANKRD26, SMARCA5, AK8, DYNLL1, ARHGAP17, HOMER3, PLAC8, DOCK2,
SLC7A5, NUDT6, MRPS14, CDC40, MTPAP, CEBPZOS, CHCHD4, DNAJC15, TUBB, HTRA3, EPAS1, EIF3C, MPC2, CDC45, POPDC1, OGG1, CENPE, UHMK1, PCBP3, CDC5L, TMCO1, SERPINE2, MYH9, GFOD1, KIF14,
PMS1, ZNF205, PURA, DYSF, HEATR1, SRRT, ZNF594, JMJD1C, NAA10, PPP2R1B, STX2, MAT2A, MCUB, NOL12, ADA, AHNAK, CSGALNACT1, GALNT2, KPNA3, CTNNAL1, BLTP3B, FZD2, TWIST1, SRP9, ITGA5,
FBL, UGCG, EXO1, CENPP, WNT5B, RUSC2, CDCA2, TTF1, LRPPRC, SV2A, CDH2, ATOX1, NR4A3, EIF2D, SF3B4, ARMC6, CGAS, SF3B6, INPP4B, ST3GAL4, GPRIN1, RAPGEF1, RNASE3, ID4, SERPINI1,
NRG2, FAM229B, COLGALT1, CISD1, ALDH4A1, FBXL16, NUDT2, EPHA2, PRPF38A, IP6K1, RIOK1, DNMT1, GTPBP1, EIF3D, MCM3, PRRC1, PRIM1, SUGP2, GXYLT2, PNISR, MED22, WDR5, ESPL1, NDUFB8, SF3A1,
PPIL1, CACYBP, VCL, PTPRA, DNAJC1, ESS2, CPSF3, RBL1, ZEB2, PTTG1IP, COX7A2, LSM2, ADAMTS12, SAMD9L, FEN1, CNOT9, CCDC138, RPL5, SEMA3F, ERH, POLR1B, HAT1, RBM15, ASXL1, TLN1,
LMO4, NCAPH2, GAR1, FN3KRP, ALDH18A1, NVL, MOCS2, WRNIP1, SMU1, MOK, RNASEH2A, ARL14EPL, KIF2C, SAMHD1, MSH2, CAVIN1, SHC1, PARL, NUMBL, RASGRF1, SPDL1, USP1, MMP17, CDC123, H2BC4,
TBCE, PDE8B, HINT1, CDC73, SYNJ2, TAF1A, HNRNPUL2, PSMB3, WIPF1, AHI1, TMEM39B, FKTN, GNL3, RAD18, MAEA, CREB3L4, SMARCB1, CADM1, PRR5L, AP3B1, NAP1L3, CDH4, CCDC80, FOSL1, ARHGEF28,
SNRPN, PDE1C, HDAC4, OXSR1, CD274, E2F7, PEAR1, VASP, P2RX5, LACTB, DESI2, UIMC1, RAB9A, SOX18, SRGAP1, COL18A1, TBC1D5, SPEG, CASZ1, LAYN, NOP16, MYC, EN1, QTGAL, EME1,
WDR47, CDK6, MARCHF4, NMT2, DDX60, CHST11, RNF149, ANK2, LGALS1, YOD1, SEC13, ACOD1, FOXC1, TEAD4, ENPP1, QRSL1, RGMB, BCCIP, CCT2, RCN3, SEMA3D, NNMT, TXN2, MRGPRF, STARD8,
CCNB1, FKBP14, STC2, TOMM5, ZNF503, ERCC2, NDUFAF2, IFI16, DCTN3, PKN3, HRNR, CKAP4, WWC1, ITGB1BP1, PPIP5K2, MTERF2, TAF11, JAZF1, ISL1, GRWD1, AKT3, HMGN5, RGS10, MAP7D3, TMED7-TICAM2,
ABCC4, SEMA6A, NOL7, POGLUT2, SSC5D, DNAJB5, PGAP1, RPL26, EIF3G, ACYP1, NAP1L1, SSR2, SLC7A11, SPTAN1, MTBP, MRRF, SNW1, FNBP1, OAF, MYBL1, SPC25, DSN1, SAMD4B, ABL2, RPSA,
TROAP, SUGT1, IPO9, SHISA2, NUP107, TOP2A, SNRPF, HMG20B, SLC35A4, ADAM17, AXL, GGCT, SEC14L3, ARTN, CKAP2, EXOSC2, DDX1, DDX3X, GEMIN6, PDGFB, LIX1L, PUS7L, THAP4, UBE2E3, DCLRE1A,
ING3, SAP30, PCGF6, RACK1, TPM3, SEC22B, SNRNP48, FNDC3A, GYPC, ITPR1, COTL1, POLR1E, CHPT1, GINS2, ANXA5, FGF13, CCDC9B, PYDC1, GMPS, SHISA5, NUDT21, PM20D2, MKKS, LHX1, MRI1,
CMSS1, KRT17, DSCC1, PRELID1, TMTC1, COA6, SCGB1D1, ADRB2, AATF, FAM167A, PLBD1, MBLAC2, CLIC4, SGO2, NUP214, EEF1G, JARID2, ST3GAL2, TATDN2, MAGOHB, EEF1A1, MKRN2, APBB1IP, RIPOR1, TET2,
IMP4, HEG1, DDX50, SLC2A3, ERCC1, MLLT10, PAX8, PHGDH, ZNF37A, LBR, EEF1B2, PLRG1, NLRC5, OIP5, MRPS18B, VDAC1, CENPO, CCSAP, WSB2, MCM10, ADAM12, PAPPA, NHP2, TMEM178B, NTMT1,
HARS1, SLF2, SURF6, TMEM45A, MGME1, METTL6, POLR1A, LDLR, PLGRKT, EIF2S3, DHX34, OTUD4, NUP43, PLXDC2, KATNAL1, AMOTL2, SOX13, RPL4, SF3A3, PTPN23, PROC, MRTO4, RPL27, KRT14, TAGLN,
AFAP1L1, TCTN3, SLC46A3, FOXD1, CENPI, RAD54B, ORC3, SEMA7A, RWDD1, HJURP, NUAK1, ZDHHC12, PHLDB2, ENTPD7, CPPED1, SLC26A6, EXOSC10, PLK2, IPO11, RFTN1, MXRA8, COPRS, NDC1, GRHPR, TSPAN14,
TMEM255B, TEX10, RAB36, CUL4A, SH3TC2, PSMD5, NBPF8, TMEM201, TMA16, PFDN6, ENG, FGD1, LAP3, VIM, TENM3, ITGBL1, SPIN4, CHST10, CCDC50, CYP2U1, SCML1, RPL14, RPF2, CCDC86, DIAPH3,
TRAF3IP2, IFI44, PTPN14, NUP62, ANXA6, LYAR, WASHC3, KDELR2, RPS3, MLST8, PTGES2, EXOSC3, SUSD3, WDR76, RARS2, NAV1, SLC25A28, GNE, ZBTB38, RPL35, PTGER4, TTK, LOC102724428, CRIM1, MICAL3,
MARCKS, PDS5B, SLC25A24, HDGF, MYBL2, DCLRE1B, FAM43B, ARHGAP11A, CEP55, LOC102724560, UPF3B, CDH13, KCNE1, EIF2S1, SLC27A6, ITPA, SLC38A2, APH1B, MIURF, NXPH2, NOP58, MCM5, COPS5, RBM24, C10orf90,
OSER1, POLR1G, KCNN4, FBN2, RPS6KC1, SOX7, PCID2, SETX, RARS1, CDC50A, SCAMP3, RAD51, UTP20, SND1, ARHGAP23, SEPTIN8, AMPH, SIRPA, DNAJC9, PRKAR2A, UNC45A, MLKL, CRTAP, FANCD2, TIPRL,
ERLIN1, CDC7, PPP1CC, HACD1, S1PR5, PWWP2A, TPRN, COL1A2, EIF1AX, MDC1, BBS7, MTRES1, NUP50, GPR63, KCTD3, SRSF3, NOL10, DCTD, SAR1A, NDUFS2, MTAP, MED8, CTBP2, USP32, RAVER2,
TMSB4X, KIF18B, AFAP1, MRE11, GPATCH4, GLRX2, S100A3, SPC24, PLCD3, RAP1GAP2, CEP57L1, RPL7L1, MCM7, MCFD2, DMBT1, GINS1, FAM167B, ACBD7, CALCA, ETS1, SEC14L2, AVPI1, UBA1, TATDN1, ZNF703,
SLC5A6, TTLL7, DHX33, GDI2, EIF3A, ZNF367, CSTF2T, COL7A1, TYMS, HSP90B1, PITPNB, ADTRP, MTR, SLC25A37, MT1A, ELOVL6, TGFBR3, PPP2R1A, ADISSP, MTCL2, SLC7A8, SCLT1, MGAT5B, VPS35, TEX261,
VCP, FSTL1, DFFA, NLGN2, MSTO1, PTBP1, SLC3A2, SERBP1, ACTN4, CA5B, MRPL9, UVSSA, HERC4, NPM1, TMEM14B, CD44, RCL1, KIAA1143, DBF4B, TMPO, COPA, COL6A1, ATP5F1B, DYRK3, SUV39H2,
NEK2, ZNF395, TMSB10, EDC4, HNRNPA3, PRKAB2, PDZD4, SEC63, AARSD1, HLX, RBBP7, TSPAN2, IGF2BP2, MKI67, THRB, COL4A5, DDX49, PRIM2, ARHGEF7, CAV1, CLIP3, MSRB3, RRP12, WDR3, PRKD1,
STAMBPL1, DARS2, CCDC88A, UTP25, MGST3, TLN2, PRRC2B, GATA2, RASSF1, EIF4A3, EPX, KIF18A, QKI, INHBB, BNC2, DEDD, PLCB2, TBL1X, SNRPE, STC1, TMEM126A, ZNF496, ANP32A, GBP4, TRERF1,
LRRC49, ZIC2, TXNDC15, MRPL37, ECI2, CCDC9, ESD, DUSP4, CD99, ANKRD33B, LAMC1, RFC5, COL6A2, P3H2, CORO1C, LUZP1, RPL18, SERTAD4, UBE2D2, NUP160, OSBPL3, RPP21, FAM13B, CEP170, ENSA,
HIVEP3, HSPA9, MTO1, CYP27C1, RPS27A, ERI1, RPL15, CCNA2, RBM8A, SMAP1, SMARCAL1, MAMDC2, EDARADD, SRGAP2, UBE2E2, TENM2, FIGN, PHF6, KIF20A, SLC38A1, SUV39H1, LIN9, SHQ1, CD248, TLE4,
UBXN2A, PRIMPOL, PRMT3, NHS, SCARF2, IPO5, OSBP2, CILK1, SLC25A15, NAA15, MEAK7, GLE1, SNTB2, HMGB2, DNM1, DNAJC5, SLC22A4, DONSON, RPUSD3, NPM3, NOSIP, FBXO17, STARD9, PDCD5, CIAPIN1,
RPL38, CALB2, MCM4, SYAP1, NT5DC3, FAM114A2, FUT9, PTPN20, CCNY, ACTN1, GAS1, SACS, ABL1, ZFP3, SYNM, CENPV, THBS1, PCDH7, PRDM1, RGS7, FTO, EDRF1, LOXL4, MELK, TARDBP,
BCAR3, ATP5F1C, ARPC5, HNRNPF, TREX1, CDH11, FAM53C, PSMB9, RAN, RPS18, UCHL5, PRR15, PARPBP, VTA1, MED20, CSRNP1, SMIM43, PKP4, YIF1B, PAK1IP1, ATRIP, MCTP1, GLP2R, ARHGEF10, NOLC1,
LRRK1, CLIC1, GPSM3, ATP5MK, NCAPH, RAD54L, SHISAL1, SLC16A2, URM1, CANX, CBX6, GLO1, BNIP2, WT1, RPL29, SNRPB, RPP30, PGM2, NQO2, ASPM, DKK1, SLC25A30, PRCC, TCP1, ITGA1,
ELL2, CASP3, LIMS1, NME1, NUP85, OXTR, SLIRP, NME2, SLC26A2, GPR176, TAC4, SIGMAR1, ANGPT1, FLYWCH1, NDUFA6, DAB2, NCAPG, RPP40, WDR35, SUMO2, GNB4, MTSS2, CLSTN1, LHFPL3, CPT1A,
CDK14, NUSAP1, POLK, SPOCK1, MATN2, LIN37, DHDDS, TPM1, SEPTIN10, ATF4, CENPL, IRX5, KCNE4, RBSN, PAQR8, COPS7A, SIPA1L2, SP8, DEK, EDN2, TANK, IFIT1, EBNA1BP2, WASHC2C, EXTL2,
WDFY1, SLC30A4, PIMREG, ADAMTSL4, COL4A2, SMARCC1, NUCKS1, DCAF16, ASAP2, NUP93, TRAPPC2, SYNCRIP, ERCC6, THY1, CENPH, TAF5, KCTD20, TPM2, VAMP2, HPCAL1, PRCP, BUB3, COL4A6, H2AC4, RABEPK,
TRIP10, SCARB1, ADARB1, SAE1, TRIM7, PRRC2A, CDC20, WDR75, TLR4, APPL2, SOCS5, EPGN, PAPSS1, TGFB2, SLC7A1, PLEC, HLA-DRB4, EXOG, EEF1AKMT2, FABP5, PROB1, AKAP17A, LEPROT, MAP4, S100A4,
PDE4D, FHL2, SEPHS1, FBLN2, TMEM71, SMC1A, UFD1, BLMH, TANGO6, WRAP53, MYL9, ECPAS, ATP5PD, UQCC6, CASP8AP2, PRSS23, GALP, MRPL40, EVI2B, FAM24B, RFC3, PSRC1, SH3RF3, TAF9, NETO2,
TRAM2, C12orf75, RASA2, RRBP1, ARL4C, YIPF5, CSRP1, TCERG1, CWC27, UBAP2L, UBQLN4, RUVBL2, PIP5K1A, HNRNPM, CERK, JADE1, MANEA, CLDN11, IGF2BP3, EHD1, GMNN, TRMU, PLEKHA2, NOB1, SH3GLB2,
MFAP2, PSMD4, EMP1, MDH1, CIP2A, AK2, ZMYM1, IRX3, SF3A2, CDCA5, MBOAT7, EXOSC9, RFLNA, MT2A, GABPB2, CDC26, HAUS3, AFG2A, NOTCH2NLC, CRAT, LLGL1, PRPF19, SNX3, LYSMD3, ERAP1,
VARS1, STARD13, CHAMP1, TCF19, SAMM50, NTNG2, PDCD11, AVPR2, RBM7, P3H1, MCMBP, NOPCHAP1, SLFN11, HNRNPH1, SRGAP2B, ZNF354C, CSE1L, NEMP1, TIMM13, ALS2CL, CHML, RPS17, ZNF530, SHCBP1, KIAA1586,
KIF20B, UBASH3B, DST, DIP2C, ZNF142, NOL9, CAPN7, PPIE, FST, TBC1D12, ETS2, H2AZ1, WDR82, PPRC1, SDCBP, HSP90AB1, C4orf46, NDUFS4, DDX18, GNG5, TMEM229B, SNRPD2, GSTM3, HTRA1, ATXN10,
METTL13, SNRPC, TIMP1, TMPRSS3, GPSM1, HELLS, IGFBP4, BDH1, AP1S2, MCL1, DENND6A, IFIT3, PLK4, KATNA1, DDTL, NFKBIL1, ABCF1, UHRF2, OSTC, STIL, PA2G4, MPHOSPH9, EHBP1, YWHAQ, LDLRAD3,
PPP1R18, FANCG, GLT8D2, CARD10, PARP1, C1QTNF2, SEMA3C, PDE7B, ASAP1, FSCN1, NBPF14, HASPIN, ARHGAP10, RNF212, AOX1, LIMS2, C21orf91, MARK1, CCHCR1, PFN1, LMNB2, KAZN, WDR46, AIMP1, SLC1A5,
SMAD5, CARD8, DPYSL3, DAW1, WWC2, SH3BP4, SPCS3, SYNGR1, TWIST2, SLC2A1, CYB5R4, NOP56, LMNA, AMPD2, SFPQ, RANBP6, PDGFRB, BDNF, BRD2, RB1, ADGRG6, PTTG1, BRIP1, POPDC3, SBF2,
UHRF1, MMADHC, CPZ, TMEM214, ARHGDIA, H4C15, ATP5MC1, ANP32E, PDZD8, GADD45B, SGO1, TRIM25, GINS4, C5AR1, RACGAP1, LHX4, CSNK2A2, EFTUD2, FAM241A, MAP4K4, STX6, TUBA1C, INSYN2B, RAB33B, GGT5,
KIRREL1, PRDM4, CNRIP1, ALPK2, PROS1, ZBTB26, DAG1, IQSEC1, TP53RK, EXOSC8, LOX, SETD5, RPL6, TICRR, DCLRE1C, GRAMD1B, EVC2, BMS1, NFIX, GNAI2, TRAIP, CALHM2, KIFC3, ABI2, RPL39L,
SMG7, LAMB1, ATP5MC3, PPP3CA, TRIM32, WDR41, FKBP1A, NUDC, CKS1B, ROBO1, LSM11, SHLD2, DRAP1, WDR12, ARAP3, AP1M1, RAB8B, PSMB6, YY1AP1, DOCK5, SNRPD3, NUP133, LARS1, C9orf78, ANLN,
TFAM, RIC1, GAS2L1, CACUL1, QTRT2, AIDA, DHX30, MRPS2, HERC5, KRT86, PLCB4, UACA, MORF4L1, CDK5RAP2, BRK1, KLF2, PHLDA1, OGFOD1, CCNF, PLCL2, DLL1, DZIP1, MRPS27, GSTO1, SLC16A1,
IL7, USP37, IFIT2, STOML2, PARK7, BAK1, TUBB2A, FBLN1, KRTAP11-1, ANK1, CDC27, POLE, AP4B1, FAM110A, ARHGAP33, SUPT3H, CDK1, RPS14, FOXP1, PRDX5, FAT1, XRCC6, IFT25, ITGA4, VSIG10L2,
TPX2, CAPNS1, CCRL2, AGPAT5, IDH3B, ANKRD36B, GPR4, ATG12, R3HDM1, SLC25A21, TRABD2A, CACNA2D1, IFITM1, IVNS1ABP, CCBE1, HSCB, METRN, DAXX, ELP6, LRRC2, ATF6B, BOP1, SLC39A1, UTRN, CCDC167,
DPAGT1, SLCO4A1, PRKCE, BTN3A3, PLIN3, CIZ1, WASHC4, MASTL, IGFBP6, RUNX2, FRMD4A, ADAMTSL1, RFC4, CLU, CUTA, LSM3, ZNF587B, RPS26, ARL6IP6, PPP2R2C, ZNF438, GTF2H4, GAS2L3, GTSE1, ARHGAP21,
SENP6, MMS22L, FAM216A, PPP2R2D, SKA3, RFWD3, DPH2, VHL, NRCAM, SLC20A1, SUSD2, CREM, ABCE1, MRPS10, NBPF26, PTCD2, TENT5B, TBCB, CYB5R2, RAB13, KIFBP, SLC9B2, ANKRD28, DCP2, SF3B1,
RECK, POMT1, PGM3, SAFB2, ADAM19, DDX19A, EMP3, CENPF, FLNC, MLH1, PCDHB5, LTF, RBMS1, TMPRSS4, SERTAD2, TUBB2B, ACD, GTF3C4, RRM2, PODXL, MEF2D, SKIC3, NKX3-2, ANKRD10, NELFE,
PKMYT1, CHN1, SMTN, PFAS, RPS3A, ANGEL2, TGM2, POLR3A, C5orf15, FGFR1, AGPS, EFHC1, INTU, ZRSR2, ATP5IF1, KIF15, SUSD5, RIMS2, LYRM7, UTP18, TMEM263, CKAP2L, PES1, HAUS7, TBC1D1,
LNX1, DSTYK, CAMSAP2, MRPL24, WDR54, GNG11, UBE2D3, TTPA, MSH6, ADSL, PSMC5, TUBA1B, FOXL2, KYAT3, PSMB7, CBX5, PPM1F, MND1, CLMP, ZFPM2, CENPQ, FUBP3, CLEC3B, ZNF621, PSMC3IP,
SMC3, NUP153, ASS1, NELFB, ENOX1, CREG1, ABCC2, PHF19, SORBS3, RPS7, TUBGCP2, NSD2, RTN4RL1, VGLL3, ELAVL2, PEA15, TPR, FAM107A, SLC17A5, ZWILCH, PITRM1, IRS2, PLPP3, ARL2BP, STT3A,
IGFBP7, TWNK, KCNF1, HEXIM1, IKZF5, BAG2, UBE2C, RPS24, CENPW, PNPLA6, IGFBP3, ZGRF1, MCM8, STK10, PCNA, BASP1, PDLIM7, GATAD2B, MYEOV, PSMB2, C1orf115, SLIT3, TSPYL4, CFAP251, PKP2

Study: GSE239844
